Organism: Homo sapiens
Source: Harmonizome dataset LINCS L1000 CMAP Signatures of Differentially Expressed Genes for Small Molecules
Set type: small molecule perturbation
Association: gene-small molecule associations by differential expression of gene following small molecule perturbation
Measurement: gene expression by L1000 assay

Increased expression (68):
- 1060P11.3
- AMIGO2 (adhesion molecule with Ig like domain 2)
- ANGPT1 (angiopoietin 1)
- ANK3 (ankyrin 3)
- ASS1 (argininosuccinate synthase 1)
- ATF4 (activating transcription factor 4)
- ATP2B1 (ATPase plasma membrane Ca2+ transporting 1)
- ATP9A (ATPase phospholipid transporting 9A)
- AZIN1 (antizyme inhibitor 1)
- BHLHE41 (basic helix-loop-helix family member e41)
- BTG1 (BTG anti-proliferation factor 1)
- C14orf132 (chromosome 14 open reading frame 132)
- CD47 (CD47 molecule)
- CTSB (cathepsin B)
- CXADR (CXADR cell adhesion molecule)
- DDX3Y (DEAD-box helicase 3 Y-linked)
- DNAJB2 (DnaJ heat shock protein family (Hsp40) member B2)
- DNAJC6 (DnaJ heat shock protein family (Hsp40) member C6)
- EDN1 (endothelin 1)
- ERBB2 (erb-b2 receptor tyrosine kinase 2)
- ERBB3 (erb-b2 receptor tyrosine kinase 3)
- FLRT3 (fibronectin leucine rich transmembrane protein 3)
- FOXO4 (forkhead box O4)
- GABRE (gamma-aminobutyric acid type A receptor subunit epsilon)
- GBP2 (guanylate binding protein 2)
- GOLGA8A (golgin A8 family member A)
- HLA-E (major histocompatibility complex, class I, E)
- IFI44L (interferon induced protein 44 like)
- IRS2 (insulin receptor substrate 2)
- ITM2A (integral membrane protein 2A)
- KCNMA1 (potassium calcium-activated channel subfamily M alpha 1)
- KRT7 (keratin 7)
- LDOC1 (LDOC1 regulator of NFKB signaling)
- LOC100505650
- LTBP2 (latent transforming growth factor beta binding protein 2)
- MEIS1 (Meis homeobox 1)
- MLPH (melanophilin)
- MVP (major vault protein)
- NEBL (nebulette)
- NPDC1 (neural proliferation, differentiation and control 1)
- NRCAM (neuronal cell adhesion molecule)
- PLSCR4 (phospholipid scramblase 4)
- PRUNE2 (prune homolog 2 with BCH domain)
- PSAP (prosaposin)
- PTPRK (protein tyrosine phosphatase receptor type K)
- RAB4A (RAB4A, member RAS oncogene family)
- RAP1GAP (RAP1 GTPase activating protein)
- RARRES1 (retinoic acid receptor responder 1)
- RBMS1 (RNA binding motif single stranded interacting protein 1)
- REEP1 (receptor accessory protein 1)
- RPL37A (ribosomal protein L37a)
- RPL38 (ribosomal protein L38)
- RPS4Y1 (ribosomal protein S4 Y-linked 1)
- RSRP1 (arginine and serine rich protein 1)
- SAT1 (spermidine/spermine N1-acetyltransferase 1)
- SLC1A1 (solute carrier family 1 member 1)
- ST6GAL1 (ST6 beta-galactoside alpha-2,6-sialyltransferase 1)
- STMN2 (stathmin 2)
- STX1A (syntaxin 1A)
- SYT1 (synaptotagmin 1)
- TFAP2B (transcription factor AP-2 beta)
- TGFBR2 (transforming growth factor beta receptor 2)
- TNFSF10 (TNF superfamily member 10)
- TRIM2 (tripartite motif containing 2)
- TSC22D3 (TSC22 domain family member 3)
- TSPO (translocator protein)
- UFM1 (ubiquitin fold modifier 1)
- ZFP36L2 (ZFP36 like 2 zinc finger CCCH-type)

Decreased expression (79):
- ACP5 (acid phosphatase 5, tartrate resistant)
- ANO1 (anoctamin 1)
- AURKA (aurora kinase A)
- BUB1 (BUB1 mitotic checkpoint serine/threonine kinase)
- BUB1B (BUB1 mitotic checkpoint serine/threonine kinase B)
- CCNA2 (cyclin A2)
- CCNB2 (cyclin B2)
- CCNF (cyclin F)
- CDC25A (cell division cycle 25A)
- CDC45 (cell division cycle 45)
- CDC6 (cell division cycle 6)
- CDCA3 (cell division cycle associated 3)
- CDK1 (cyclin dependent kinase 1)
- CEACAM6 (CEA cell adhesion molecule 6)
- CENPE (centromere protein E)
- CENPN (centromere protein N)
- CENPU (centromere protein U)
- CIT (citron rho-interacting serine/threonine kinase)
- COL1A1 (collagen type I alpha 1 chain)
- COL3A1 (collagen type III alpha 1 chain)
- CTSV (cathepsin V)
- CXCL14 (C-X-C motif chemokine ligand 14)
- DBF4 (DBF4-CDC7 kinase regulatory subunit)
- DLGAP5 (DLG associated protein 5)
- DNASE1L3 (deoxyribonuclease 1L3)
- DTL (denticleless E3 ubiquitin protein ligase adapter)
- EIF2S1 (eukaryotic translation initiation factor 2 subunit alpha)
- ESPL1 (extra spindle pole bodies like 1, separase)
- FEN1 (flap structure-specific endonuclease 1)
- FGFR3 (fibroblast growth factor receptor 3)
- FPGS (folylpolyglutamate synthase)
- FXYD6 (FXYD domain containing ion transport regulator 6)
- FZD5 (frizzled class receptor 5)
- GAL (galanin and GMAP prepropeptide)
- GINS2 (GINS complex subunit 2)
- GSTA1 (glutathione S-transferase alpha 1)
- H2AX (H2A.X variant histone)
- HBB (hemoglobin subunit beta)
- HMGB2 (high mobility group box 2)
- HMGB3 (high mobility group box 3)
- HPRT1 (hypoxanthine phosphoribosyltransferase 1)
- IGFBP5 (insulin like growth factor binding protein 5)
- MAD2L1 (mitotic arrest deficient 2 like 1)
- MCM10 (minichromosome maintenance 10 replication initiation factor)
- MCM4 (minichromosome maintenance complex component 4)
- MCM6 (minichromosome maintenance complex component 6)
- MKI67 (marker of proliferation Ki-67)
- MLLT11 (MLLT11 transcription factor 7 cofactor)
- MMP9 (matrix metallopeptidase 9)
- NAT1 (N-acetyltransferase 1)
- NCAPH (non-SMC condensin I complex subunit H)
- NDC80 (NDC80 kinetochore complex component)
- NEIL3 (nei like DNA glycosylase 3)
- NEK2 (NIMA related kinase 2)
- NFATC3 (nuclear factor of activated T cells 3)
- NIBAN1 (niban apoptosis regulator 1)
- NMU (neuromedin U)
- OIP5 (Opa interacting protein 5)
- OLFML2B (olfactomedin like 2B)
- PBK (PDZ binding kinase)
- PLK1 (polo like kinase 1)
- PSMA2 (proteasome 20S subunit alpha 2)
- PSMD14 (proteasome 26S subunit, non-ATPase 14)
- PSRC1 (proline and serine rich coiled-coil 1)
- RRM2 (ribonucleotide reductase regulatory subunit M2)
- SNRNP25 (small nuclear ribonucleoprotein U11/U12 subunit 25)
- SPAG5 (sperm associated antigen 5)
- SPC25 (SPC25 component of NDC80 kinetochore complex)
- SRGN (serglycin)
- STAR (steroidogenic acute regulatory protein)
- TDO2 (tryptophan 2,3-dioxygenase)
- TK1 (thymidine kinase 1)
- TMPO (thymopoietin)
- TPX2 (TPX2 microtubule nucleation factor)
- TUBB2A (tubulin beta 2A class IIa)
- UBE2C (ubiquitin conjugating enzyme E2 C)
- VRK1 (VRK serine/threonine kinase 1)
- WNT5A (Wnt family member 5A)
- ZWINT (ZW10 interacting kinetochore protein)

Set: BRD-K29395450_PIK-93_HT29_24_h_10_um
